# CPC013 PC3 6H-BRD-K74623475-10.0

Organism: Homo sapiens
Source: Enrichr library LINCS L1000 Chem Pert
Set type: genes differentially expressed after treatment with a drug or compound
Resource: https://clue.io/

Up-regulated or higher (19):
ADH5, AOX1, C5, CDH3, DYNC1LI2, GAR1, ITGB1BP1, LHCGR, LMX1B, MDN1, PARD3, PHKA1, PPFIBP1, PPP1CC, PPP1R14B, PRKX, RBKS, SOX11, USP15

Down-regulated or lower (6):
- API5 (apoptosis inhibitor 5)
- ASAP3 (ArfGAP with SH3 domain, ankyrin repeat and PH domain 3)
- AGBL5 (AGBL carboxypeptidase 5)
- AFM (afamin)
- CBFA2T2 (CBFA2/RUNX1 partner transcriptional co-repressor 2)
- TNFRSF21 (TNF receptor superfamily member 21)
